Set: Ggt-Hif2Am3 Gamma-Hif2Alpham3 Kidney Cortex GSE45254 1
Species: Mus musculus
Database: Enrichr library RNAseq Automatic GEO Signatures Mouse
Study: GSE45254
Set type: genes differentially expressed between conditions of a GEO RNA-seq study

Up-regulated or higher (250):
2310022B05Rik, 9030619P08Rik, 9930111J21Rik2, A2m, Adamts5, Adcyap1r1, Adgrl2, Adprm, Agtr1a, AI854703, Alk, Ankrd37, Ankrd50, Anks1b, Ano5, Anxa5, Aox1, Apbb2, Apln, Aplnr, Apoc3, Arhgap29, Arid5b, Asah1, Asap1,
Astn1, Asxl1, Atg4c, Atp7b, Atp8b5, Atrx, B230219D22Rik, Bank1, Bcl2, Bcl9, Bicc1, Bnip3l, Bzw1, C1qtnf2, Cadm1, Cpb2, Ccn4, Cd19, Cd300lg, Cenpe, Chm, Cirbp, Cirsr, Cldn1, Clec2h,
Cntln, Cntnap5a, Cpm, Crebrf, Csf1r, Ctnnd1, Dapk2, Dctd, Defb19, Dlg1, Dpy19l4, Dse, Dusp6, Dysf, Ebf1, Edil3, Efna1, Eid1, Eif2ak3, Eif3a, Eif4b, Elmo2, Elovl6, Emp2, Erg,
Esm1, Fabp5, Fabp9, Fam76b, Fbxl3, Fbxo21, Fermt2, Fgd4, Fgl1, Fhod3, Flrt3, Frzb, Fubp3, Fuca1, Gabpa, Gabpb2, Gbx2, Glis3, Gm5442, Gm5834, Gng11, Gnpda2, Gpc3, Gpr155, Gpr15lg,
Hemk2, Hlx, Hnf4g, Hnrnpr, Hs6st2, Hsd11b1, Igfbp5, Igkv13-85, Igsf3, Ikbip, Il17rb, Il5ra, Inmt, Inpp4b, Ipo5, Irs2, Itga9, Itpkb, Kcnd3, Kcnj8, Kctd12b, Kdm1a, Kdm3a, Kdm5a, Kdr,
Kif26a, Klf11, Klhl24, Ldc1, Lhx4, Lims1, Lrrc1, Ltbp1, Mab21l3, Map4k3, Map4k4, Marchf7, Matr3, Mmp13, Mospd2, Mpdz, Mpp4, Msantd3, Msn, Myh10, Naalad2, Naaladl2, Ncoa2, Nedd4, Nhsl1,
Nom1, Nos2, Npm1, Nr2c2, Nr3c1, Nrde2, Nrp2, Nsd3, Nuak1, Nucleolin, Orc3, Oxr1, Pam, Pard6g, Parp8, Pcdh18, Pdgfc, Pdgfd, Pdia5, Peak1, Pfkp, Phf14, Phf20, Plau, Plscr2,
Pnrc1, Pparg, Ppp1r3b, Prdm1, Ptbp2, Ptch1, Ptpn13, Ptprq, Ramac, Rapgef2, Rasgrf2, Rasgrp3, Rbm3, Reck, Resf1, Rflnb, Rictor, Rpl22l1, Rsad2, Rsu1, Scaper, Scart1, Scart2, Shank2, Slc17a4,
Slc22a4, Slc25a36, Slc41a2, Slc6a6, Slc7a15, Slitrk4, Smc3, Smc5, Smchd1, Smim10l2a, Snn, Snx2, Snx4, Sp3, Spin1, Spred1, Spry1, Sptssa, Srd5a1, Stag1, Stag2, Stxbp5l, Susd5, Tcf4, Tgfb2,
Tgif1, Trak2, Tram2, Trdmt1, Ttc28, Ttc3, Tubgcp2, Txnrd3, Ugt1a6b, Uri1, Veph1, Vgll3, Vps35l, Vps50, Xiap, Xpc, Zeb2, Zfp217, Zfp39, Zfp518a, Zfp984, Zfp991, Zmym4, Zswim4, Zzz3

Down-regulated or lower (250):
Abcb6, Abhd11, Abhd6, Acadvl, Acnat2, Acot11, Acot7, Acox3, Agpat1, Ahsa1, AI661453, Aif1l, Aldh9a1, Alg12, Amn, Ankrd9, Apba3, Apoh, Aspdh, Atox1, Atp6v0a4, Atp6v0e, B3gat3, Bag3, C2cd2l,
C8g, Ccdc124, Cda, Cdr2, Ces2c, Chchd2, Chordc1, Ciao2b, Cisd3, Cmc2, Coa3, Coq2, Cpt2, Crat, Crb3, Creld1, Creld2, Cyb5r1, Cyp2d9, Cyp2u1, Cyp4a12b, D8Ertd738e, Dcun1d2, Dgat2, Dhrsx,
Dock5, Dohh, Gpt, Dusp23, Dusp28, Dvl1, Dynll1, Ech1, Eci1, Edf1, Edrf1, Eif4ebp3, Elovl1, Endog, Eno1, Ero1b, Esrra, Etfb, Fam222a, Fam234a, Fam25a, Fitm2, Fkbp4, Fkbp5, Flad1,
Foxi1, Ftl1, Fxr2, Gata2, Gjb2, Gm4631, Got1, Gpc1, Gys1, H2ac19, Hadha, Hadhb, Hagh, Hes6, Hoxd10, Hras, Hspa5, Hsph1, Hyou1, Ier5l, Igfbp4, Ildr1, Impa2, Inpp5j, Inppl1,
Josd2, Kcnh1, Kcnj10, Klhdc7a, Klhl25, Klk1, Krt7, Lamtor4, Lamtor5, Lman2, Lman2l, Lmf1, Lrp12, Lrp4, Lurap1, Manf, Map2k2, Map3k10, Mapkapk3, Mavs, Mcrip2, Mgll, Miga2, Mknk2, Mogat1,
Mpzl2, Mras, Mrpl12, Mrpl18, Mrpl34, Mrpl4, Mrpl43, Mrpl53, Mrps12, Mrps26, Mrps34, Mrps7, Msrb1, Mtfp1, Myo19, Nags, Nat8, Nat8f5, Ndufa8, Ndufaf3, Ndufb10, Ndufb4c, Ndufb7, Nefl, Nr1h3,
Nudt19, Nudt3, Oplah, P2rx4, Phf12, Pmepa1, Pnpo, Polr2i, Pomgnt1, Ppdpf, Ppp1r10, Ppp1r37, Ppp2r5b, Pptc7, Prdx6, Prodh, Prr15, Prrg2, Ptges2, Pth1r, Rab5if, Rad23a, Rangap1, Rbck1, Rbpms2,
Ren1, Rhcg, Rhpn1, Ripk4, Rnasek, Rnf135, Rogdi, Rtkn, Safb, Scly, Scnn1a, Sec11a, Sec14l1, Slc16a14, Slc25a10, Slc25a20, Slc25a45, Slc2a4rg-ps, Slc30a2, Slc36a1, Slc39a5, Slc9a1, Slco3a1, Spata31e3, Spc25,
Sra1, St6galnac2, Stip1, Syngr2, Sypl2, Tarbp2, Tepsin, Tfcp2l1, Timm13, Tmem129, Tmem14c, Tmem151a, Tmem184a, Tmem205, Tmem35a, Tmem37, Tmem82, Tmprss2, Tomm40, Trak1, Trmt1l, Tspan1, Tspo, Tst, Tuba1c,
Tubb2a, Tusc2, Txn2, Tyms, Tysnd1, Ubac1, Ubap2, Uckl1, Urgcp, Usp50, Vnn1, Wdfy1, Wdr54, Wfs1, Whrn, Wsb2, Yif1a, Zbed4, Zfp276, Zfp648, Zfp672, Zfp691, Zfp768, Zmiz2, Zmym1
